Organism: Mus musculus (genes given as human orthologs)
Source: Harmonizome dataset RummaGEO Gene Perturbation Signatures
Set type: gene perturbation
Association: gene-gene perturbation associations by differential expression of genes across RNA-seq samples from NCBI GEO
Measurement: gene expression by RNA-seq

Decreased expression (998):
OSGIN1, NOX4, CPNE4, TM6SF1, XPNPEP2, CTDSP2, CAV2, CLSTN1, ARHGEF2, ANO3, CYRIA, ECM1, GMFG, LMNA, EFHD1, CYGB, ATG7, IL16, MYADM, CFP, ENPP2, MEDAG, MMP9, EML1, TRAK1,
DISP1, SCN3B, TXNIP, PARVA, CDH23, PTN, KRAS, SELL, APOD, MCL1, GPR161, CD38, YWHAH, CCDC3, GLUD1, C1QB, CD74, WNT11, COL15A1, IL13RA1, NFIA, VCAN, IL33, SRGN, SCPEP1,
PPTC7, EPB41L3, CPXM2, KRT80, ECM2, MVB12B, SEMA3E, CRABP2, RADIL, MEOX1, RASSF5, OCIAD2, GJB5, ACE, TMBIM1, YPEL4, MMP8, CLEC1A, CMTM3, MAGI3, CRISPLD2, CFB, PLEKHA6, SQOR, COLEC10,
SEMA3F, FAM180A, AQP1, ARPC4, GRIA2, VGLL3, VSIR, BNC2, MECOM, GALNT15, MAB21L1, MITF, TRIO, DMD, NDRG4, PDGFRA, FAIM2, PDE10A, GALNT16, DCN, CRIP2, MCUB, OLFML2A, CDC14B, FLNC,
TYRO3, DNASE2, OSCP1, GDA, AHR, FCER1G, MRPL40, TGFBI, ACAP1, ETHE1, SMAD3, STOM, SLC6A2, TFEB, CPD, SLC11A1, ZNF521, MCU, PCOLCE2, SEMA3A, ENGASE, S100A6, SOD3, SLPI, GALT,
CSF3R, NRN1, ANXA5, PAX1, PXDN, PDPN, FSTL1, UAP1L1, COL5A3, PHLDA3, NTRK2, IGLON5, ZMIZ1, PLIN2, SYK, CALHM2, MAN1C1, ALDH1A3, CWH43, SORBS3, CYSTM1, PRDM8, CNOT12, HR, VPREB1,
RHOG, KERA, LTBP4, CLIP4, MAP1B, CDH4, SMC6, NIBAN1, SEMA3C, SSPN, FNDC1, STEAP3, NIBAN3, LGI2, GPRC5B, MAPRE2, S100G, TTC9B, IL1R2, REEP5, GSC, PLVAP, S100A4, DLGAP4, PAMR1,
PRLR, TMEM254, ZNF703, IRAG2, GLIPR2, TPD52, FGF10, ADGRG1, MATN2, KLHDC8A, RNF13, LSAMP, LRRC17, RABGAP1L, ANKRD55, LDLR, LIPA, HTRA4, FXYD5, HAS1, SNX5, CD68, SLC7A11, NDRG1, GAP43,
SYNE1, ITGA5, KIAA0040, CDCP1, NOVA1, ITM2A, FERMT3, PLAU, SYNE3, PRKCB, KCNQ4, ARHGAP20, RNASE2, ANKS1A, CALML4, GPR39, CTSS, HMCN1, LYSMD2, ERLN, ARHGDIB, SORL1, NFE2, ADD3, C1QTNF2,
PPP1R2, SLC25A28, DUSP8, IFI27L2, CLDN9, ANPEP, SMIM30, DBN1, GFPT2, TMEM43, TJP2, RASGRP4, CAMKK1, NID1, VEGFD, SCN7A, SOSTDC1, PRG3, HSD11B2, MPP1, RIPK4, B3GNT8, PIGQ, SNX9, ILDR2,
ASL, CAPN1, TIMP3, FGF2, PRR5, CXCR6, CTSK, DGAT1, PLP2, LRIG1, PHLDB1, KLF4, PRDM6, SLC44A1, IL18, ARPC1B, KRT19, FLRT2, HSPA12B, SFRP2, GOT1, S1PR2, UCHL1, RALGDS, PLD4,
TUBB4A, PDE8A, BLTP3B, PODN, MUSK, RET, FZD2, AHNAK, NCS1, BLNK, DPP4, VAMP5, ATP6AP2, CD14, NAPSA, FBLN1, LAMA2, XPO7, TEK, CDH13, UPF1, NBL1, P2RY13, STMN4, CORO2B,
CYTIP, LMO2, SYT11, KIAA0408, FBLN7, CORO7, CMTM8, SMIM14, LAMC1, WNT9A, SPTBN1, KCNG1, COL4A5, HLF, MGST2, SERTAD4, TRIL, CLVS2, ITIH5, ADH7, ANXA3, TLE4, PRSS12, MATN4, GREM2,
TRIOBP, SLC9B2, LSP1, CIMIP4, DAGLA, TSPAN15, LIMA1, TNFAIP6, FOXD1, CD81, EZR, SLC18A1, RHOA, FXYD6, YBX3, AIF1, BOC, MSMO1, NPEPPS, VAMP4, SLCO2A1, HAS2, HSD3B7, RAB7B, OXSR1,
SSC5D, FPR1, FUT9, CRIP1, KAT2B, ACOD1, CAPG, TRAF1, PRNP, CAPN5, CARD19, BEAN1, CCDC80, CPNE8, EMILIN2, WDFY4, DOCK11, GMIP, PRR13, RECK, EBI3, AXL, IL6R, S100A10, ADAMTSL4,
ITGB2, MAN1A1, LDB2, SVIL, C1QTNF3, DUSP16, DNMT3L, WASF1, LRRC32, SUSD4, S100A9, LGI4, CAVIN3, ANKK1, TAGLN2, MMP2, SH2D6, IL20RB, ENTPD2, POGLUT3, KIF13A, THSD1, ARHGAP36, GAS1, IRAK3,
CLNK, DDAH2, KRTDAP, SEC14L1, KDSR, TOGARAM2, F2RL1, COL18A1, ETS2, SLC27A3, GNPNAT1, NAV1, ALPK3, MCF2L, PEA15, COMP, PLIN3, MPP7, VWA1, LAYN, ST3GAL2, RALGPS1, YPEL3, LBP, CEP170B,
BICD2, PTK2B, OSBPL9, PKM, ADGRG2, KDR, JCAD, P2RY2, ZBTB20, TMIGD1, CHRM2, GPNMB, CLEC4E, RHOJ, ALDH2, PDLIM7, ADAMTS12, WWTR1, HLA-DMA, FAM171A2, TNS1, CAVIN1, HCLS1, TRIM16, NCKAP1,
RUSC2, ANXA2, LTBP3, PMM1, TACC2, NCF4, PKP1, FLOT2, LRRC8D, NPY4R, HRH2, WNT5A, PIEZO2, TMEFF2, SLC16A9, AKAP19, GMNN, PLEK, THBS2, NTN4, PALM, RAB3D, EFCC1, IL10, MRGPRF,
RSPH1, FCN1, ASAP3, CROCC2, FGF16, TPPP3, BDH2, EPN2, EPX, IL4R, NAAA, MYZAP, CYB5R3, CDON, SEPTIN6, LYPD6, PYGB, ARHGEF40, ARHGDIA, MXRA7, PLEKHO2, OXR1, PLA1A, PER3, DHRS7,
LMNTD1, PYGL, SLC17A3, GLT8D2, TPPP, EEIG2, SIGLEC1, CAPZB, IL17D, TMEM100, RTN1, MMRN1, ZCCHC24, CARHSP1, THEMIS2, SLC6A9, HPRT1, ENTPD1, THBD, PRR33, PFKP, AIDA, DUSP3, HHIPL1, DPYSL2,
CDC42SE1, NR3C1, CAMK1D, HLA-DQA1, ADGRD1, DACT2, FGF18, GPC3, SLCO3A1, LRRN4CL, ANGPTL1, ANGPTL7, F13A1, EBF2, STK38, SH3KBP1, IGFBP6, UGP2, NFAM1, RGMB, RAMP2, ROCK1, RAC2, MEIOC, GPSM2,
SPON2, ANKRD46, ALKAL2, THY1, HSPA12A, RNASE4, PADI4, GABARAPL1, TPBGL, FAM124A, FBXO31, IL11RA, DOCK2, RTL3, LIMS2, QPRT, APOC2, DNM1, SLC41A3, LY6D, C1QC, CD6, CD34, FAM131B, GALNT18,
CCN3, MFAP5, FHL1, RAB3IL1, LGALS3, NFIX, SFXN3, PILRA, NPR1, COL14A1, ITGBL1, SLC16A3, MTNR1B, AGPAT4, TRIP10, C1QTNF5, POU2F2, CTSB, CSGALNACT2, PTGS1, EFEMP1, ACKR1, EVI2A, MUSTN1, PDP1,
PDLIM1, MYOC, LDLRAD4, ACAA2, INHBB, STMN3, TREM1, PPP1R18, SELPLG, CMKLR1, LRP1, GNAS, TBC1D8, AGTRAP, SH3D19, LAMA4, ITGA6, RAB11FIP5, HEXB, TGFBR2, RNH1, PLD2, ADAM33, TGFB2, PINK1,
CD53, IDI1, LRP8, PLEC, GRINA, LNX1, CCDC42, THBS4, GATA6, HBEGF, INPP5K, PLAT, C1QA, TMEM158, SERPINB7, CAPN2, OAF, ARHGEF3, SNTB2, ZNF385A, ARRDC3, SFT2D2, SYT5, ICOSLG, PPP1R14B,
CD164, PTPN6, ADAMTSL5, NFATC1, MBNL1, UAP1, SCARA5, PPP2R5D, MTMR11, COL4A2, PGLYRP1, APBB1IP, NCF2, COL6A1, MFAP3L, CLIC1, PACSIN2, RNF112, SIDT2, TWIST2, TIE1, AGFG2, TRERF1, DBP, PLAUR,
CACHD1, STXBP6, INMT, DACT3, F2R, CD52, FBLN2, C10orf105, IQGAP1, ARHGAP30, STAMBPL1, MYO7A, PLXDC1, PROCR, ARHGAP17, PTGIR, USP2, MRGPRG, NTN1, EFHD2, ARHGAP9, ADAM8, VIM, KIF1B, FAM171B,
LY86, HMCN2, PRKCA, CPEB1, HOXD8, PXN, ABHD4, ACKR3, ZYX, PAPOLB, CMKLR2, OSR2, MTCL1, MVP, SQLE, ACKR2, P4HA3, LYNX1, RAB6B, CD300C, PENK, GCLC, SULF2, CD79A, ZNF335,
AOC3, STMND1, CXXC5, LRRC15, GPRIN1, ELOVL6, ACLY, RCAN2, AOPEP, AFDN, RHOQ, NRROS, C1orf87, PTCH2, NSG1, IGSF8, NUMBL, KCP, A4GALT, SESTD1, ARHGAP21, WNT2, ABCG1, QPCT, CALB2,
RCAN1, CC2D2A, CD3G, HTRA3, LTF, CHRD, SIRPA, PPM1M, GML, MEOX2, FPR2, MSX1, FYN, SIGMAR1, STMN2, HIC1, CLEC12A, IL33R, INHBA, DEUP1, ECEL1, TWSG1, KCNN4, STX2, RND2,
ADAMTS15, CAV1, PTTG1IP, EHD2, SPI1, MSN, LCN2, PDXK, SRXN1, MFAP4, DNASE1L3, ADCY7, CYTH4, DIP2A, CAP1, NSDHL, DYNLT3, DKK2, PRRX2, ANGPTL2, TBX4, CHIC2, FBN1, RPS6KA2, CRLF1,
ZDHHC8, TUBB6, CYB561, TIMP2, TNFSF9, CAVIN2, ENO2, SGSM2, FEZ1, NR1D1, MYO1F, MAMDC2, TYROBP, NALCN, SKI, ZCCHC2, IL1B, CLCN5, TAOK3, CPNE2, IGF1, FABP4, AACS, ASPN, CD300LF,
VPS37B, ELOVL5, CHST12, OSBPL3, ZDHHC3, TNXB, CD300A, RNF180, LCP1, ARHGAP10, DNPEP, CXCL13, ATP2B4, NCF1, SFRP4, PARVG, MCTP1, KLF2, CGNL1, VOPP1, PTGFRN, MYO1C, ADORA2B, LOC728392, LY6E,
HDC, ADGRE1, HTRA1, AFF3, HDAC7, MTURN, ARAP1, AHNAK2, EPHX1, TREH, LAMC2, SPATS2L, PITPNM2, C19orf33, RGMA, HEG1, MS4A7, CD9, SNX24, CCL24, MYOF, ARSI, ESYT2, SREBF2, PTHLH,
ANXA4, HSPB8, FDPS, CLTB, MAP3K8, CD44, ATP8B1, IL6ST, RILP, IL36G, DPT, CLIC5, PMEPA1, ADSS1, CELF2, SMOC2, PRAM1, CCR1, SYNM, EPHA1, TPST1, DTX3, COL3A1, LAPTM5, PRRG3,
CYBB, ABLIM1, CYS1, S100A8, IL7R, ALOX5AP, PLPPR3, EPYC, THBS3, CRYL1, CD109, CD5L, CLEC5A, AEBP1, DIO2, PCSK6, KLC1, CADM3, PROKR1, TSPAN5, TMOD2, ADAM19, PTGES, SNCG, CLEC3B,
GPRC5A, PMP22, MXD1, SPARCL1, LMO1, LRRC34, MCEMP1, STX3, TTC39C, CREB5, ATP9A, HOXD9, NDN, TOM1L2, TUBB1, CXCR4, TET3, CDH22, FZD4, TDRD6, CD55, PPP1R12B, GALNT9, TXN, CORO1A,
ABRA, ECE1, COL6A3, C5AR1, SLC43A3, COL6A2, PI16, OLFML1, CD248, GCA, CD80, FGL2, GDF10, CAST, MN1, LPAR1, SLC7A5, TLR2, INPP5D, FLT1, TPRG1L, GAS2L1, AKAP13, PTGR3, CD86,
TMEM65, UGDH, STK38L, SLURP1, SH3BGRL3, ARL4A, LRRC8C, CAB39L, KREMEN1, MAP6, ANXA1, SPRYD3, CACNA1A, RHOU, CLIP2, C1QTNF1, CIRBP, CHI3L1, UTS2R, ITIH2, MMP25, FNBP1, EMP3

Gene set: GSE127970_2_v_3_ebf1_mouse
pas cells ebf1+/+ prx1+/cre âx80x93 wt replicate strain c57bl/6 bone marrow cd45 cd31 lin pdgfrî±+ sca1+ vs car cells âx80x93 ebf1fl/fl prx1+/cre ko replicate strain c57bl/6 bone marrow cd45 cd31 lin pdgfrî±+sca1 (RummaGEO, )
Study: GSE127970
Link: https://rummageo.com/term-search?q=GSE127970
